Organism: Homo sapiens
Source: CM4AI KOLF21J CRISPRi Gene Perturbation Atlas, Harmonizome

Up-regulated genes (265):
MT2A, SLC51B, CFAP54, CYP4X1, LTC4S, TSPAN31, RNF224, CD8A, DIMT1, DCTPP1, IL17D, RAD9B, NPR3, PASD1, CBLIF, CIMIP2B, UCP3, C1QL2, FAHD2A, VWA5B1, ZNF585A, GPR37L1, C1QTNF9, NXT1, NME5,
CFAP299, SPRY3, IGSF23, MVD, LPO, SMKR1, PNLIPRP2, POLR2F, PNMA6F, DMRTB1, NYX, CLPS, AQP1, STAP1, CNIH4, ABLIM3, KAZALD1, NUF2, H3C11, CPB2, POLR3K, FAM240A, CTXN2, MS4A12, TMEM154,
SEC14L3, APOC2, SLC13A4, IFNL2, NR2C2AP, ADAMTSL5, POF1B, BBS7, MATCAP2, ACTR3C, LEPROTL1, SPATA3, C2orf66, GNAT3, TMEM139, PANX2, SPAM1, ERAS, PTH, SPATA32, GALNT15, TIPE3, ZNF416, AIFM1, ENTHD1,
FAM81B, DGCR6, CYREN, MSMP, CTXND1, MR1, LCN12, KRT86, CCL27, CWC15, RAC1, AP4B1, ZNF836, SULT6B1, IFIH1, GCNA, SERPINB3, WDR1, KISS1, PHYHIPL, TMPRSS11F, H3-3A, MROH2A, TLE3, NWD2,
ESPNL, HID1, SRGAP2B, CACNG2, ARHGAP40, RNF146, PIK3R6, WFDC9, RAX, PLAAT3, VIPR2, CAMK1G, TMEM229A, EMILIN1, DDC, DMRTC1B, FASTKD4, PLA2G12B, LPAR2, GLP2R, THPO, LMBR1L, VAV1, LYL1, SBNO1,
GOLGA6L4, C20orf144, TNFSF10, PHACTR1, OTP, PNMA6A, EPHA10, CDKN2A, FGFRL1, GBX2, TMED6, NOTUM, KCNIP3, APOBEC3H, C5AR2, PLAAT2, GPR55, PLIN3, ADAP1, F2RL2, EVI5L, NPIPB9, STRA8, HSP90AB1, FAM229B,
HSD11B1, BCCIP, TXNDC8, IL16, IL25, PTPRN, LRRTM2, GPR87, DRD3, ASCL5, ERVV-2, CPLANE2, FCGR2A, SMTNL1, UBXN10, STAC3, FAM209A, CFAP99, WDR13, TGM6, GFAP, JAKMIP1, TMIGD3, ELOVL6, SLC16A8,
B3GNT3, TCAP, ECE2, GJD2, MRPS22, NDUFB8, PTX3, TOMM5, SPNS2, ECEL1, TP53INP2, SYCP2, FOXP2, ADAM21, HMGN4, UQCRC1, IL4R, ATP1A4, KCNH3, HEATR9, SFXN5, SNAI1, CRLF2, ALOX15, EOLA1,
KLHL1, COXFA4, ZMYND12, ZNF804B, RAD23B, VSTM2A, LCN2, CCDC116, SLC37A2, MT1G, ANKRD61, FGF22, SMIM38, TLX3, MISP, GMCL1, OTOGL, COPZ2, PLEKHG3, CCDC159, GPR153, GPAT2, TCEA1, LCP2, GFOD2,
FGF9, GCA, SPI1, RGS21, H3-3B, CTXN3, PMPCB, MOBP, SLC1A7, FSCN3, ACVR1C, GATA3, HCRTR1, WDR93, EVL, COX4I1, TAS2R10, PHF24, TRIAP1, RAP1GAP2, FNDC9, CHST1, TNFSF13B, DCAF4L1, CLDN15,
HAGH, CLCF1, P2RY12, WFDC6, RPS4X, CTAGE9, CCDC38, SLC25A3, CD101, ARL8A, SLC12A8, VPS33A, KCNF1, CDKN2AIP, PKP1

Silenced gene: ISG20L2
